BRD-A47816767_-666_PC3_6.0_h_10.0_um
Homo sapiens, Harmonizome dataset LINCS L1000 CMAP Signatures of Differentially Expressed Genes for Small Molecules

Set type: small molecule perturbation
Association: gene-small molecule associations by differential expression of gene following small molecule perturbation
Measurement: gene expression by L1000 assay

Increased expression (51):
- BNIP3L (BCL2 interacting protein 3 like)
- CCNE2 (cyclin E2)
- LTB (lymphotoxin beta)
- UPP1 (uridine phosphorylase 1)
- LOX (lysyl oxidase)
- DDIT4 (DNA damage inducible transcript 4)
- CSRP2 (cysteine and glycine rich protein 2)
- ADM (adrenomedullin)
- ACKR3 (atypical chemokine receptor 3)
- EGLN3 (egl-9 family hypoxia inducible factor 3)
- ARL4C (ARF like GTPase 4C)
- RECQL (RecQ like helicase)
- PFKFB3 (6-phosphofructo-2-kinase/fructose-2,6-biphosphatase 3)
- BNIP3 (BCL2 interacting protein 3)
- AK4 (adenylate kinase 4)
- HILPDA (hypoxia inducible lipid droplet associated)
- HSPA1A (heat shock protein family A (Hsp70) member 1A)
- ALOX5AP (arachidonate 5-lipoxygenase activating protein)
- VGLL4 (vestigial like family member 4)
- ENO2 (enolase 2)
- BTG2 (BTG anti-proliferation factor 2)
- IGFBP3 (insulin like growth factor binding protein 3)
- IL32 (interleukin 32)
- CKB (creatine kinase B)
- CDC42 (cell division cycle 42)
- SNX7 (sorting nexin 7)
- LSP1 (lymphocyte specific protein 1)
- WSB1 (WD repeat and SOCS box containing 1)
- KDM3A (lysine demethylase 3A)
- BPHL (biphenyl hydrolase like)
- PRKAR2B (protein kinase cAMP-dependent type II regulatory subunit beta)
- PLOD2 (procollagen-lysine,2-oxoglutarate 5-dioxygenase 2)
- PTN (pleiotrophin)
- HMOX1 (heme oxygenase 1)
- TXNIP (thioredoxin interacting protein)
- CD9 (CD9 molecule)
- TOB1 (transducer of ERBB2, 1)
- SLC2A3 (solute carrier family 2 member 3)
- 1060P11.3
- P4HA1 (prolyl 4-hydroxylase subunit alpha 1)
- IRF7 (interferon regulatory factor 7)
- SLC2A1 (solute carrier family 2 member 1)
- HSPA13 (heat shock protein family A (Hsp70) member 13)
- PGK1 (phosphoglycerate kinase 1)
- PDGFA (platelet derived growth factor subunit A)
- CDKN1A (cyclin dependent kinase inhibitor 1A)
- OXSR1 (oxidative stress responsive kinase 1)
- SEL1L3 (SEL1L family member 3)
- TSPAN13 (tetraspanin 13)
- NDRG1 (N-myc downstream regulated 1)
- VTCN1 (V-set domain containing T cell activation inhibitor 1)

Decreased expression (35):
- CENPE (centromere protein E)
- TSPAN8 (tetraspanin 8)
- CPVL (carboxypeptidase vitellogenic like)
- EREG (epiregulin)
- RET (ret proto-oncogene)
- CXCL2 (C-X-C motif chemokine ligand 2)
- CDC25B (cell division cycle 25B)
- ALDH1A1 (aldehyde dehydrogenase 1 family member A1)
- NR2F2 (nuclear receptor subfamily 2 group F member 2)
- CTSH (cathepsin H)
- ANPEP (alanyl aminopeptidase, membrane)
- DLGAP5 (DLG associated protein 5)
- CCND1 (cyclin D1)
- CXCL1 (C-X-C motif chemokine ligand 1)
- CCNF (cyclin F)
- RRS1 (regulator of ribosome synthesis 1)
- IL1R2 (interleukin 1 receptor type 2)
- CEACAM5 (CEA cell adhesion molecule 5)
- CXCL5 (C-X-C motif chemokine ligand 5)
- UBE2C (ubiquitin conjugating enzyme E2 C)
- LBR (lamin B receptor)
- PLK1 (polo like kinase 1)
- PRSS3 (serine protease 3)
- CCNA2 (cyclin A2)
- LGR5 (leucine rich repeat containing G protein-coupled receptor 5)
- SNHG32 (small nucleolar RNA host gene 32)
- TNC (tenascin C)
- CYP1B1 (cytochrome P450 family 1 subfamily B member 1)
- HOXA10 (homeobox A10)
- TFF1 (trefoil factor 1)
- CENPA (centromere protein A)
- KIF20A (kinesin family member 20A)
- PRC1 (protein regulator of cytokinesis 1)
- DUSP4 (dual specificity phosphatase 4)
- ADGRG6 (adhesion G protein-coupled receptor G6)
